Set: CPC006 NCIH1836 6H-BRD-K52075040-44.4
Species: Homo sapiens
Database: Enrichr library LINCS L1000 Chem Pert
Set type: genes differentially expressed after treatment with a drug or compound
Resource: https://clue.io/

Up-regulated or higher (110):
- AASS (aminoadipate-semialdehyde synthase)
- ABCA1 (ATP binding cassette subfamily A member 1)
- ABO (ABO, alpha 1-3-N-acetylgalactosaminyltransferase and alpha 1-3-galactosyltransferase)
- ADAM10 (ADAM metallopeptidase domain 10)
- ADH5 (alcohol dehydrogenase 5 (class III), chi polypeptide)
- AKAP8L (A-kinase anchoring protein 8 like)
- AKR1C2 (aldo-keto reductase family 1 member C2)
- ALDH1A3 (aldehyde dehydrogenase 1 family member A3)
- ALDOB (aldolase, fructose-bisphosphate B)
- ANP32A (acidic nuclear phosphoprotein 32 family member A)
- AP2S1 (adaptor related protein complex 2 subunit sigma 1)
- APOC4 (apolipoprotein C4)
- ARHGAP33 (Rho GTPase activating protein 33)
- ARHGAP35 (Rho GTPase activating protein 35)
- ASGR1 (asialoglycoprotein receptor 1)
- ASRGL1 (asparaginase and isoaspartyl peptidase 1)
- BRCA2 (BRCA2 DNA repair associated)
- BSPRY (B-box and SPRY domain containing)
- C5 (complement C5)
- CACNA1G (calcium voltage-gated channel subunit alpha1 G)
- CALM3 (calmodulin 3)
- CALU (calumenin)
- CAPN11 (calpain 11)
- CASKIN2 (CASK interacting protein 2)
- CBLL1 (Cbl proto-oncogene like 1)
- CCL25 (C-C motif chemokine ligand 25)
- CD40 (CD40 molecule)
- CDHR1 (cadherin related family member 1)
- CFAP68 (cilia and flagella associated protein 68)
- CHAF1B (chromatin assembly factor 1 subunit B)
- COL8A2 (collagen type VIII alpha 2 chain)
- CPA4 (carboxypeptidase A4)
- CROCC (ciliary rootlet coiled-coil, rootletin)
- CRTC3 (CREB regulated transcription coactivator 3)
- CRY2 (cryptochrome circadian regulator 2)
- CYLD (CYLD lysine 63 deubiquitinase)
- CYP2J2 (cytochrome P450 family 2 subfamily J member 2)
- CYP2R1 (cytochrome P450 family 2 subfamily R member 1)
- CYP2W1 (cytochrome P450 family 2 subfamily W member 1)
- DDX28 (DEAD-box helicase 28)
- DICER1 (dicer 1, ribonuclease III)
- DNAH9 (dynein axonemal heavy chain 9)
- DNAJC24 (DnaJ heat shock protein family (Hsp40) member C24)
- DNMT3L (DNA methyltransferase 3 like)
- DOCK6 (dedicator of cytokinesis 6)
- DTL (denticleless E3 ubiquitin protein ligase adapter)
- DVL1 (dishevelled segment polarity protein 1)
- DYNC2LI1 (dynein cytoplasmic 2 light intermediate chain 1)
- EAPP (E2F associated phosphoprotein)
- EN1 (engrailed homeobox 1)
- ERLIN1 (ER lipid raft associated 1)
- ESR1 (estrogen receptor 1)
- FAM131B (family with sequence similarity 131 member B)
- FAM168B (family with sequence similarity 168 member B)
- FLRT3 (fibronectin leucine rich transmembrane protein 3)
- FN1 (fibronectin 1)
- FOXC2 (forkhead box C2)
- GINS3 (GINS complex subunit 3)
- GYS1 (glycogen synthase 1)
- HAX1 (HCLS1 associated protein X-1)
- HNF4G (hepatocyte nuclear factor 4 gamma)
- HNRNPA3 (heterogeneous nuclear ribonucleoprotein A3)
- HSP90B1 (heat shock protein 90 beta family member 1)
- HSPH1 (heat shock protein family H (Hsp110) member 1)
- IGHM (immunoglobulin heavy constant mu)
- ITGB4 (integrin subunit beta 4)
- ITGB5 (integrin subunit beta 5)
- ITPR1 (inositol 1,4,5-trisphosphate receptor type 1)
- JPT2 (Jupiter microtubule associated homolog 2)
- KCNK1 (potassium two pore domain channel subfamily K member 1)
- KIAA0319 (KIAA0319)
- KLHL21 (kelch like family member 21)
- MAIP1 (matrix AAA peptidase interacting protein 1)
- MELK (maternal embryonic leucine zipper kinase)
- MPC2 (mitochondrial pyruvate carrier 2)
- MVB12B (multivesicular body subunit 12B)
- NOX4 (NADPH oxidase 4)
- NR1H2 (nuclear receptor subfamily 1 group H member 2)
- NR4A3 (nuclear receptor subfamily 4 group A member 3)
- NREP (neuronal regeneration related protein)
- PDIA5 (protein disulfide isomerase family A member 5)
- PHGDH (phosphoglycerate dehydrogenase)
- PKP3 (plakophilin 3)
- PLXDC1 (plexin domain containing 1)
- POLD4 (DNA polymerase delta 4, accessory subunit)
- PRB1 (proline rich protein BstNI subfamily 1)
- PTK2B (protein tyrosine kinase 2 beta)
- PWP1 (PWP1 homolog, endonuclein)
- RAB3GAP1 (RAB3 GTPase activating protein catalytic subunit 1)
- RBM15B (RNA binding motif protein 15B)
- REG1CP (regenerating family member 1 gamma, pseudogene)
- RER1 (retention in endoplasmic reticulum sorting receptor 1)
- RFC2 (replication factor C subunit 2)
- RITA1 (RBPJ interacting and tubulin associated 1)
- SHB (SH2 domain containing adaptor protein B)
- SLC27A3 (solute carrier family 27 member 3)
- SMC1A (structural maintenance of chromosomes 1A)
- STX1A (syntaxin 1A)
- STXBP2 (syntaxin binding protein 2)
- SYK (spleen associated tyrosine kinase)
- SYNGR3 (synaptogyrin 3)
- TAF4 (TATA-box binding protein associated factor 4)
- TCL6 (T cell leukemia/lymphoma 6)
- TCP11L1 (t-complex 11 like 1)
- TMEM97 (transmembrane protein 97)
- UBE2C (ubiquitin conjugating enzyme E2 C)
- VIPAS39 (VPS33B interacting protein, apical-basolateral polarity regulator, spe-39 homolog)
- VWA7 (von Willebrand factor A domain containing 7)
- ZNF586 (zinc finger protein 586)
- ZNF821 (zinc finger protein 821)

Down-regulated or lower (90):
ADCK2, DLK2, GPRASP3, FGA, TLE6, LPAR2, CCL19, ADRB3, GATA3, BRD4, DTNA, CDKN1C, HOXA11, ADAM28, ARHGAP35, ATP6V1F, GGA2, MYBL2, CHRNA3, OGDH, COPB2, CD207, CD320, CD63, BLOC1S1,
EID1, ACHE, PEX1, BLNK, APOOL, JMJD6, CEACAM3, KBTBD11, STAT5B, CLEC1B, ATP2B1, CTNNA1, BPIFA1, LIG3, IGF1R, ERG, ASPN, CD47, ALDOA, CYP2D6, DAG1, BMP3, MAPKBP1, B4GALT7, CGA,
CHIC2, CDKN2A, MCTP1, ALDH4A1, CCDC33, ERN1, NCK2, GRIN1, CDK16, LSR, ASB1, COMT, GABRR2, AHNAK, MTCL1, ADGRG1, NRF1, HNF4A, RAB3GAP2, BBS4, ACTB, TP53BP2, ATP9A, DRD1, HAVCR1,
NPR2, CMA1, HSPG2, ASAP3, IL1R1, GTF2E2, CCDC40, CR2, SPAG7, HRH3, AP1S2, F7, DRP2, ALOX5, AP3S2
